Sequening Glands Sox10 Cre-Flox GSE123341 1
Mus musculus, Enrichr library RNAseq Automatic GEO Signatures Mouse

Study: GSE123341
Set type: genes differentially expressed between conditions of a GEO RNA-seq study

Up-regulated or higher (250):
Gm10443, Clmp, Sorbs3, Wnt11, Nynrin, Man2a2, Pcdhb9, Rbfox1, Wnt2b, Pygo1, Tshz3, Flrt2, Matn4, Scube1, Akr1c14, Gm10109, Gm10171, Notch2, Rab30, Gm8494, Pcdh20, Dio2, Map3k14, Trp73, Cul7,
Rhox4d, Spock2, Ar, Kcnq4, Magel2, Cdh20, Gm21985, Tdg-ps2, Rapgefl1, Opcml, Papln, Gsta2, BC064078, Pappa, Ahcyl, B3gnt7, Adamts19, Ltbp1, Atp9a, Eda2r, Sema3d, Glis2, Slc16a3, Hsd17b2, Mvb12b,
Sema3c, Polk, Mras, Sertm2, Pcdhb4, Ablim1, Pcdhga6, Ccl20, Lrrc3, Slc7a10, Plekhg1, Bmp3, Vwce, Aph1b, Rspo1, Runx1t1, Apcdd1, Nr2f2, Nr2f1, Cd44, Edaradd, Klhl30, Gm28042, Fat4, Aldh3a1,
Acp4, Gpsm1, Dusp10, Fgf2, Ubqln3, Axin2, Ankrd6, Ptpru, Tdg-ps, Wif1, Paqr7, Ndst3, Ahr, Cacna2d1, Sp5, Plxdc2, D630003M21Rik, Csnk1g3, Kcnip1, Ptprs, Slc2a1, Olfm5, Sphkap, Efemp1, Sesn3,
Timp3, Gm2974, Dsc3, Ltbp4, Col23a1, Lbp, Sned1, C2, Aamdc, Gm15217, Sult1c1, Pthlh, Pcdhb19, Mamstr, Pla2r1, Smoc1, Arhgap28, Rtl9, Cxcr4, Slc39a12, Adamts17, Pcdhb20, Kcna1, Tmem132c, Bean1,
Rusc2, Fzd10, Slc26a7, Il33, Cep120, Col14a1, Adam23, Kpna2rt, Trim30d, Flrt3, Lrrc32, Ntrk1, Usp22, Tmem176a, Lpar3, Gm10268, Mertk, Rasgef1c, Msi1, Gpr17, S100b, Tnfrsf19, Pla2g4b, Fgf10, Paqr8,
Slc24a3, Pcdhgb6, Slit2, Camk1d, Aff3, Nfatc4, Pla2g2f, Grm3, Galnt6, Igsf10, Cdk2ap1rt, Pex5l, Slc22a3, Padi1, Col1a1, Foxk1, Wfikkn2, Megf9, Tmed2b, Csrp2, Enpp2, Liat1, Ccdc3, Lmo1, Srpx,
Cert1, Wnt10a, Camk2d, Nod2, Cntn4, Ptpdc1, Dpyd, Cdon, Robo1, Aatk, Slc2a10, Ngfr, Snx21, Fhl3, Rarg, Kalrn, Adgra2, Ism2, Itgbl1, Clip4, Kcna2, Gfra1, Slit3, Spn, Gask1a,
Elf3, Kcnd2, Gm3500, Dnajc18, Robo2, Negr1, Tmem26, Tenm3, Fbln1, Arid5b, Corin, Ndrg1, Serpinb10, Cst3, Sfrp2, Lrrc4c, Gm14121, Rac2, Arhgap23, Atp8b1, Smarcd3, Gm21698, Amph, Gsta5, Gm21854,
Rgs17, Wnt10b, Pcdhb12, Vstm2b, Slc4a4, Cercam, Mansc4, Radil, Dach1, Krt6a, Kremen2, Gm6061, Igdcc4, Trim34a, Zfp804b, Setd7, Bahd1, Gdpd2, Sdk1, Rpl35a, Mpped2, Map1lc3a, Vav3, Zfp1009, Cers1

Down-regulated or lower (250):
Kpna2, Myh11, Rbp7, Gm5641, Lin28a, Rdh10, Ceacam10, Slc15a2, Sphk1, Msrb3, Ncoa7, Ccnd1, Gm20547, Dcpp3, Ccdc85b, Ano1, Mthfd1l, Ramac, Ppih, Galnt3, Aass, B3gnt2, Sema3b, Map4k3, Cyb561,
Igfbp2, Etv1, Rcc1, Chadl, Plcb4, Eif1, Creld2, Ehd4, Wwc2, Gstcd, Spon1, Cav2, Gm7658, Ggct, Itprid2, Ptgs1, Pgcka1, Esp8, Sec14l2, Frmd4b, Gm14584, Zfp771, Chn2, Pls1, Rgs2,
Pradc1, Pcyox1l, A2m, Rpf2, Ublcp1, Chst15, Lss, Faim2, Ppfibp2, Stk38l, Foxa3, Crispld2, Gja4, Ugt8a, St3gal5, Cldn1, Btnl9, Ceacam1, Shf, Lama3, Uchl5, Crip2, Taf1d, Tiam1, Arhgap11a,
Pgp, Gm6710, Nrg2, GM15662, Aldoc, Sntb1, Lcn2, Gk, Cbs, Nolc1, Actg2, Ntf3, Csn1s1, Ska1, Zfp345, Galnt7, Kif22, Myl9, B3galt5, Cars1, Trpm3, Atp13a4, Nr2f6, Nr2c2ap, Hdac1,
Cebpa, Zcchc2, Bpifa2, Mcpt4, Tmem238, Colgalt2, Isl2, Dcpp1, Cldn5, Pde4b, Hirip3, Nr4a1, Rgs6, Pcgf5, Ss18l2, Creb5, Vwa2, Sec11c, Elf5, Gucy1b1, Etv5, Smr3a, Homer2, Mgat4a, Bcar3,
Adamts18, Cpm, Ccny, Cep78, Acsl1, Cited1, Me2, Gpt, Smyd5, Mgp, Actn1, Sord, Slfn5, Rgr, Il15ra, Bmx, Tom1l1, Jag1, Ntn1, Eno1, Sox10, Hs3st3b1, Pmm2, Cd177, Abtb2,
Aqp5, Shisa8, Ergic2, Asns, Fjx1, Plk2, Mboat2, Tgm2, Egr1, Ippk, Ak4, Vrk2, Bkgd, AIM1, Col9a1, Idi1, Depdc7, Adcy9, Ggt1, Sapcd2, Cited4, Kcnn4, Ecrg4, Arnt2, Enpp3,
Rap1gap, Emid1, Mlkl, Nxf7, Hlf, Alpl, H2aj, Pgm5, Enox1, Ccn2, Trpv6, Slc9a3, Abcc8, Ifit1, Lpo, Acp7, Rbmyf7, Glrx, Hook1, Lmod1, Nkx3-1, Bpifb5, Sh3tc2, Fads2, Deptor,
Bhlha15, Fbxo32, Sele, Spdef, Gm15427, Lmo4, Mylk, Mad2l1, Arpc5l, Dag1, Rbmyf9, Phyhip, Lig3, Sgsm3, Cnn1, Cmas, Dll1, Wwc1, 1810049J17Rik, Tcaf2, Amd1, Lars2, Stk26, Eif3b, Tagln,
Tmem268, Arhgap19, Tnfrsf11a, Rhpn2, Tpd52l1, Synj2, Prob1, Podxl, Ppm1g, Larp1b, Aldh3b1, Gm4294, Fermt2, Ttpa, Chrm1, Tead4, Tcfl5, Elmo1, Chrm3, Acot7, Hey1, Tsr1, Mphosph10, Acta2, Itga9
